# S100A8

Organism: Homo sapiens
Source: Harmonizome dataset LINCS L1000 CMAP CRISPR Knockout Consensus Signatures
Set type: gene perturbation
Association: gene-gene associations by differential expression of gene A following perturbation of gene B
Measurement: gene expression by L1000 assay

S100 calcium binding protein A8. The protein encoded by this gene is a member of the S100 family of proteins containing 2 EF-hand calcium-binding motifs. S100 proteins are localized in the cytoplasm and/or nucleus of a wide range of cells, and involved in the regulation of a number of cellular processes such as cell cycle progression and differentiation. S100 genes include at least 13 members which are located as a cluster on chromosome 1q21. This protein may function in the inhibition of casein kinase and as a cytokine. Altered expression of this protein is associated with the disease cystic fibrosis. [provided by RefSeq, Jul 2008] (NCBI Entrez Gene Database, 6279)

Increased expression (250):
ZDHHC6, MAP7, S100A8, HOPX, RAD23B, CKS2, CITED2, SLC38A1, TFRC, H1-0, IMPA2, CA2, MBD1, HPGD, CXCL13, IL1RN, PSD3, WSB1, AMIGO2, NPR3, ALDH3A2, MTUS1, NELL1, PHACTR2, CDC20,
CSRP3, TMEM230, TPM4, S100P, PLK2, TACSTD2, DLG1, PHYH, PPP1R3C, PTP4A1, ST18, CSTA, SHTN1, DCK, TRAM1, WASF1, AP1S1, ANXA3, CD52, RNF130, KLF6, PRDX2, LYZ, DOCK4, GUSBP3,
PTER, RAPSN, ECHDC2, IFT57, VAMP8, DPYSL2, MCL1, PALLD, PREPL, MICAL2, SGPP1, COL4A3, RAB25, TCEAL9, DNAJA3, CTNND1, SKAP2, COL4A5, B3GNT2, MIR22HG, GINS1, SH3YL1, FST, NDFIP1, CLDN7,
ATG3, MS4A4A, CXCL9, SERPINB2, SCARB2, GULP1, GPR37, SC5D, F2RL1, DAPK1, CD46, CCNL2, ME2, PDGFC, EXOC5, ADAMDEC1, PDCD10, EVI2A, ARPP19, MARCHF7, RNASE1, SLC31A2, LIMCH1, ZFP36L1, ELANE,
RESF1, TIA1, CTBP2, MKKS, SPTSSA, CLDND1, DSTN, STX3, ABLIM1, EPB41L4B, EXPH5, SDC4, ARMC1, CDKN3, MARCO, SLC26A2, MYRF, ANKS1B, RHOB, PKP2, MN1, CAPRIN1, MTCL1, LPAR1, PTS,
GLRX3, PERP, ZSCAN18, CLC, HBD, CRK, PPP1R15A, PRKACB, RASSF2, MS4A3, PCNA, ZNF83, P3H2, KRT19, CTSH, GUCY1A1, OSBPL1A, ARHGEF12, CDS1, MEIS1, TSC22D1, PRUNE1, PON3, PTPRM, EHF,
TCF21, DUSP1, GJA1, SRP9, GPNMB, PPP2R5E, LGR4, APMAP, ZNF91, RDX, DYNLL1, BTBD3, NRGN, CGRRF1, LPXN, SRSF1, PRKRA, SELENOT, CREB1, SIK1, CNOT7, HTRA1, CST3, IL6ST, SPIN1,
CCNG2, ZNF281, UBE2E1, SLC25A14, ESRP1, F13A1, ANXA4, SDHD, RC3H2, FLRT3, TSPAN6, PTGER4, MPO, IRF6, PLEKHA1, WT1, CD9, SPON2, HOXC6, TMEM165, GCA, ATP5MG, DNALI1, TMEM126B, LGALS2,
LXN, YME1L1, FAM120A, CCDC68, GTPBP8, ARL8B, SDC2, SFRP4, GALNT3, ZNF331, PCSK6, SPINK2, SRSF10, SGK1, LY96, CADM1, GATA6, ZBED2, GMCL1, SCG5, RIN2, QPCT, ANKRD12, PEG3, SERPINB5,
TGIF1, MREG, CD200, MCM2, ATF3, PTGIS, TPD52L1, CYB5R2, RAB23, ANPEP, TMEM260, ZNF665, MNDA, CDC37L1, RAB38, ADM, LSM3, TSPAN5, SNCA, YAP1, IPO13, SPINT2, DLST, IDI1, CD164

Decreased expression (249):
USP7 SYNGR3 PUF60 APOD CASP10 MAGEA3 GAPDH OXTR CRYBG1 MARCKS NEFH CX3CL1 AQP3 KRT15 CDH3 CYP1B1 LGALS3BP TNFSF10 SCGB2A2 GARRE1 HERC5 HEATR1 PRKCA IFIT1 PI3
NELL2 KRT14 TFF3 DLK1 MSX1 EIF1AY ISG15 BEX1 MT1X SORBS1 AQP1 PTN OASL S100A7 FXYD5 MAGEA12 SYNM TGFBR3 IFIT3 L1CAM PRAME PCOLCE2 FGB SPTBN1 SCRIB
RALB CEBPA MAN1C1 SERPINB3 NTRK2 IFI44L KDM5D ST6GAL1 TIMP4 OLFM1 C3 TMEM255A POLG2 QPRT XPO7 MAGED2 VWF LAGE3 A2M PODXL BAG3 DDX3Y SEMA5A CLDN5 PITX3
MCAM SRPX CFD ANO10 RAPGEF2 FGF13 IFI27 SLC38A10 FMO2 GLDC LRP4 MX1 SLC39A14 AGTR1 JMJD6 RBM34 AZGP1 TCN1 RPN2 NES C8orf33 NID1 PIP CNN1 FTSJ3
XBP1 KAT7 RUNX3 ACKR1 VGF ACTG2 MDK TXNIP CYC1 LMOD1 CXCL14 FCGBP FKBP11 STK10 RABEP2 WIF1 GAL COQ8A ENO2 PDZK1IP1 SERPINB4 DEFA5 SEC14L1 CNOT4 FGG
KRT5 DMD SEMA4C DNAJC2 NOTCH3 BOP1 HEY1 IFIT2 IFI6 COCH PNOC CSGALNACT1 MX2 DPEP1 MYH11 CCL5 AKAP12 VTCN1 DDX11 HIP1R MYO1C DCLK1 EIF4EBP1 CX3CR1 MIA
NME4 APOLD1 COPG1 GPRC5B TWIST1 IFI35 DEPP1 SMARCE1 LEPR CYP1A1 GNAS FGFR3 CREB3L1 PFKL MXRA7 HACL2 PTDSS1 CRABP2 RHBDF2 PSCA NR2F2 SLC2A1 ABCC1 NDRG1 KCNJ16
RGS16 IFITM1 IGF1R RARRES1 TAPBP PTP4A3 ELAPOR1 NOP14 LGALS13 SORBS2 GAS2 MYRIP CREBBP JAG2 STC1 HIC2 CH25H NRN1 RGS5 MAGEA1 FLNC OAS3 DNMBP SNRNP200 CRISPLD2
LAMA4 UGT2B28 SLC22A4 BRD8 ANGPT2 GNE NANS BASP1 ARHGEF6 ELK3 S1PR1 REEP1 UQCRH GBP2 IFI44 PABPC3 ATP6AP1 DEFA6 ARHGAP17 BCHE PDE8B GAD1 CRISP3 DGAT1 TEAD4
NCOR2 CDH2 SP110 FZD10 RTN1 WFS1 LGALS9 CDK4 PGF CLU TFPI TNS1 PTPRZ1 FASN OS9 DNAJC6 ATP1A1 KDM3B SYT11 ABCG2 CP PSMD4 DES GABRP

Link: https://ncbi.nlm.nih.gov/gene/6279
